Organism: Homo sapiens
Source: Harmonizome dataset Tahoe Therapeutics Tahoe 100M Perturbation Atlas
Set type: drug perturbation
Association: gene-drug perturbation associations by differential expression of gene following drug perturbation
Measurement: gene expression by RNA-seq

Increased expression (100):
- RIGI (RNA sensor RIG-I)
- RSAD2 (radical S-adenosyl methionine domain containing 2)
- KYNU (kynureninase)
- RPS6KA3 (ribosomal protein S6 kinase A3)
- TRIO (trio Rho guanine nucleotide exchange factor)
- EXT1 (exostosin glycosyltransferase 1)
- HSP90AA1 (heat shock protein 90 alpha family class A member 1)
- PTMA (prothymosin alpha)
- SLC38A2 (solute carrier family 38 member 2)
- NALF1 (NALCN channel auxiliary factor 1)
- AKAP12 (A-kinase anchoring protein 12)
- TANC2 (tetratricopeptide repeat, ankyrin repeat and coiled-coil containing 2)
- MYH9 (myosin heavy chain 9)
- RHOBTB3 (Rho related BTB domain containing 3)
- MED13L (mediator complex subunit 13L)
- ANXA1 (annexin A1)
- PTK2 (protein tyrosine kinase 2)
- OASL (2'-5'-oligoadenylate synthetase like)
- EGFR (epidermal growth factor receptor)
- EIF4A2 (eukaryotic translation initiation factor 4A2)
- VCL (vinculin)
- PDE3A (phosphodiesterase 3A)
- MAP4K4 (mitogen-activated protein kinase kinase kinase kinase 4)
- ARHGEF12 (Rho guanine nucleotide exchange factor 12)
- MAP4K5 (mitogen-activated protein kinase kinase kinase kinase 5)
- PAN3 (poly(A) specific ribonuclease subunit PAN3)
- ADGRB3 (adhesion G protein-coupled receptor B3)
- RNF149 (ring finger protein 149)
- ATP11A (ATPase phospholipid transporting 11A)
- YWHAZ (tyrosine 3-monooxygenase/tryptophan 5-monooxygenase activation protein zeta)
- RPS3 (ribosomal protein S3)
- GPHN (gephyrin)
- FUS (FUS DNA/RNA binding protein)
- PMAIP1 (phorbol-12-myristate-13-acetate-induced protein 1)
- MYO10 (myosin X)
- HNRNPA2B1 (heterogeneous nuclear ribonucleoprotein A2/B1)
- ACSL3 (acyl-CoA synthetase long chain family member 3)
- PDE10A (phosphodiesterase 10A)
- CSDE1 (cold shock domain containing E1)
- SEPTIN9 (septin 9)
- RALY (RALY heterogeneous nuclear ribonucleoprotein)
- PARP14 (poly(ADP-ribose) polymerase family member 14)
- FGF12 (fibroblast growth factor 12)
- AEBP2 (AE binding protein 2)
- SMG7 (SMG7 nonsense mediated mRNA decay factor)
- CLTC (clathrin heavy chain)
- ANO6 (anoctamin 6)
- PRRC2C (proline rich coiled-coil 2C)
- ZNFX1 (zinc finger NFX1-type containing 1)
- LYN (LYN proto-oncogene, Src family tyrosine kinase)
- PRKG1 (protein kinase cGMP-dependent 1)
- WARS1 (tryptophanyl-tRNA synthetase 1)
- PDE4B (phosphodiesterase 4B)
- AHI1 (Abelson helper integration site 1)
- RPL26 (ribosomal protein L26)
- FAT1 (FAT atypical cadherin 1)
- HUWE1 (HECT, UBA and WWE domain containing E3 ubiquitin protein ligase 1)
- EHBP1 (EH domain binding protein 1)
- PPP6R3 (protein phosphatase 6 regulatory subunit 3)
- SPIDR (scaffold protein involved in DNA repair)
- RICTOR (RPTOR independent companion of MTOR complex 2)
- ADAR (adenosine deaminase RNA specific)
- TXNRD1 (thioredoxin reductase 1)
- RRBP1 (ribosome binding protein 1)
- APP (amyloid beta precursor protein)
- PRKDC (protein kinase, DNA-activated, catalytic subunit)
- LRCH1 (leucine rich repeats and calponin homology domain containing 1)
- EFNA5 (ephrin A5)
- FRMD5 (FERM domain containing 5)
- ANKHD1 (ankyrin repeat and KH domain containing 1)
- PLAUR (plasminogen activator, urokinase receptor)
- ARHGAP26 (Rho GTPase activating protein 26)
- TSC22D1 (TSC22 domain family member 1)
- SMYD3 (SET and MYND domain containing 3)
- DTNA (dystrobrevin alpha)
- SGIP1 (SH3GL interacting endocytic adaptor 1)
- RPRD2 (regulation of nuclear pre-mRNA domain containing 2)
- CALM2 (calmodulin 2)
- PTPN14 (protein tyrosine phosphatase non-receptor type 14)
- ATP13A3 (ATPase 13A3)
- ASPH (aspartate beta-hydroxylase)
- CAVIN1 (caveolae associated protein 1)
- TUT4 (terminal uridylyl transferase 4)
- RPS12 (ribosomal protein S12)
- STAT1 (signal transducer and activator of transcription 1)
- CTNNA1 (catenin alpha 1)
- KMT2E (lysine methyltransferase 2E (inactive))
- MCTP1 (multiple C2 and transmembrane domain containing 1)
- PHC3 (polyhomeotic homolog 3)
- DDX56 (DEAD-box helicase 56)
- MATR3 (matrin 3)
- ANKRD28 (ankyrin repeat domain 28)
- NSMCE2 (NSE2 SUMO ligase component of SMC5/6 complex)
- NAV1 (neuron navigator 1)
- HNRNPK (heterogeneous nuclear ribonucleoprotein K)
- ZBTB20 (zinc finger and BTB domain containing 20)
- SRRM2 (serine/arginine repetitive matrix 2)
- COL6A3 (collagen type VI alpha 3 chain)
- ISG15 (ISG15 ubiquitin like modifier)
- TAF15 (TATA-box binding protein associated factor 15)

Decreased expression (100):
- ATP2C2 (ATPase secretory pathway Ca2+ transporting 2)
- SEMA3C (semaphorin 3C)
- BACE2 (beta-secretase 2)
- ATOSA (atos homolog A)
- KRT17 (keratin 17)
- PITPNC1 (phosphatidylinositol transfer protein cytoplasmic 1)
- GAPDH (glyceraldehyde-3-phosphate dehydrogenase)
- CEMIP (cell migration inducing hyaluronidase 1)
- GBE1 (1,4-alpha-glucan branching enzyme 1)
- SAMD4A (sterile alpha motif domain containing 4A)
- FN1 (fibronectin 1)
- CD55 (CD55 molecule (Cromer blood group))
- ITGA2 (integrin subunit alpha 2)
- NDRG1 (N-myc downstream regulated 1)
- ANXA2 (annexin A2)
- CEACAM5 (CEA cell adhesion molecule 5)
- ACTG1 (actin gamma 1)
- FTH1 (ferritin heavy chain 1)
- S100A9 (S100 calcium binding protein A9)
- SLC24A3 (solute carrier family 24 member 3)
- PABPC1 (poly(A) binding protein cytoplasmic 1)
- ARHGEF4 (Rho guanine nucleotide exchange factor 4)
- IGF2 (insulin like growth factor 2)
- STC1 (stanniocalcin 1)
- MRPS6 (mitochondrial ribosomal protein S6)
- EZR (ezrin)
- CDK13 (cyclin dependent kinase 13)
- TM4SF1 (transmembrane 4 L six family member 1)
- ESYT2 (extended synaptotagmin 2)
- ERO1A (endoplasmic reticulum oxidoreductase 1 alpha)
- MUC16 (mucin 16, cell surface associated)
- TBC1D8 (TBC1 domain family member 8)
- LAMC2 (laminin subunit gamma 2)
- HERC4 (HECT and RLD domain containing E3 ubiquitin protein ligase 4)
- ANTXR2 (ANTXR cell adhesion molecule 2)
- RAB11FIP1 (RAB11 family interacting protein 1)
- ADAMTS6 (ADAM metallopeptidase with thrombospondin type 1 motif 6)
- MXD1 (MAX dimerization protein 1)
- TMSB10 (thymosin beta 10)
- FNIP1 (folliculin interacting protein 1)
- P4HA1 (prolyl 4-hydroxylase subunit alpha 1)
- MCL1 (MCL1 apoptosis regulator, BCL2 family member)
- CMIP (c-Maf inducing protein)
- CDH13 (cadherin 13)
- PPP3CA (protein phosphatase 3 catalytic subunit alpha)
- BNIP3L (BCL2 interacting protein 3 like)
- RB1CC1 (RB1 inducible coiled-coil 1)
- LGALS3 (galectin 3)
- AKAP13 (A-kinase anchoring protein 13)
- SMURF1 (SMAD specific E3 ubiquitin protein ligase 1)
- ZSWIM6 (zinc finger SWIM-type containing 6)
- GPRC5A (G protein-coupled receptor class C group 5 member A)
- SVIL (supervillin)
- USP34 (ubiquitin specific peptidase 34)
- PTPN12 (protein tyrosine phosphatase non-receptor type 12)
- LRRFIP1 (LRR binding FLII interacting protein 1)
- HSP90B1 (heat shock protein 90 beta family member 1)
- USP53 (ubiquitin specific peptidase 53)
- PARD6B (par-6 family cell polarity regulator beta)
- TMEM165 (transmembrane protein 165)
- KDM7A (lysine demethylase 7A)
- KLHL24 (kelch like family member 24)
- UBC (ubiquitin C)
- EIF1 (eukaryotic translation initiation factor 1)
- P4HB (prolyl 4-hydroxylase subunit beta)
- S100A11 (S100 calcium binding protein A11)
- MYO1E (myosin IE)
- PPDPF (pancreatic progenitor cell differentiation and proliferation factor)
- HECTD4 (HECT domain E3 ubiquitin protein ligase 4)
- CPEB4 (cytoplasmic polyadenylation element binding protein 4)
- UBE2H (ubiquitin conjugating enzyme E2 H)
- PSD3 (pleckstrin and Sec7 domain containing 3)
- KDM2A (lysine demethylase 2A)
- PTPRM (protein tyrosine phosphatase receptor type M)
- ABCG1 (ATP binding cassette subfamily G member 1)
- NEDD4L (NEDD4 like E3 ubiquitin protein ligase)
- APBB2 (amyloid beta precursor protein binding family B member 2)
- BTG1 (BTG anti-proliferation factor 1)
- ZNF217 (zinc finger protein 217)
- PRDM1 (PR/SET domain 1)
- DENND2C (DENN domain containing 2C)
- NT5C2 (5'-nucleotidase, cytosolic II)
- HSPA5 (heat shock protein family A (Hsp70) member 5)
- SLMAP (sarcolemma associated protein)
- MARCHF3 (membrane associated ring-CH-type finger 3)
- IGFBP3 (insulin like growth factor binding protein 3)
- SOS2 (SOS Ras/Rho guanine nucleotide exchange factor 2)
- IGSF1 (immunoglobulin superfamily member 1)
- PATJ (PATJ crumbs cell polarity complex component)
- SLC5A3 (solute carrier family 5 member 3)
- FNDC3B (fibronectin type III domain containing 3B)
- CBFA2T2 (CBFA2/RUNX1 partner transcriptional co-repressor 2)
- RBCK1 (RANBP2-type and C3HC4-type zinc finger containing 1)
- FLNB (filamin B)
- RAB1A (RAB1A, member RAS oncogene family)
- PPP2R2C (protein phosphatase 2 regulatory subunit Bgamma)
- JUP (junction plakoglobin)
- KRT19 (keratin 19)
- TIMP3 (TIMP metallopeptidase inhibitor 3)
- DYNLRB1 (dynein light chain roadblock-type 1)

Gene set: Radotinib_NCI-H2122
Radotinib perturbation in NCI-H2122 cell line (Tahoe Therapeutics)
